Gene set: EBF4
Species: Homo sapiens
Database: Harmonizome dataset CM4AI KOLF21J CRISPRi Gene Perturbation Atlas
Description: early B-cell factor 4. EBF4 belongs to the conserved Olf/EBF family of helix-loop-helix transcription factors, members of which play important roles in neural development and B-cell maturation (Wang et al., 2002 [PubMed 12139918]).[supplied by OMIM, Mar 2008] (NCBI Entrez Gene Database, 57593)
Set type: gene perturbation
Association: gene-gene perturbation associations by differential expression of gene A following perturbation of gene B
Measurement: gene expression by RNA-seq

Increased expression (200):
B3GNT6, IZUMO3, SDR9C7, OR52A5, PCDHB6, PKP1, PGBDF, GRXCR2, TM4SF20, PI15, USP26, TSSK4, FOLR1, CD5, NYAP2, MYO7B, SLC6A4, CARD16, ZNF503, EPB42, SKOR1, C19orf67, NRROS, GNAT1, OR1L6,
RGPD4, KCNE4, PRSS36, C1GALT1C1L, TAS2R1, LBP, GJB5, GJB2, PAX3, APOA2, BATF, NFAM1, NEU4, GABRA2, CETN1, SLC22A16, PTH1R, YIPF7, OPRM1, MYH6, GRAP, FAM228A, CLEC6A, OSTN, ELFN2,
DERPC, LRRC8C-DT, LOC124902436, H1-8, TMEM273, CFAP141, CBLIF, CCDC198, PYDC5, CCDC42, LTK, OR11A1, CD79A, IL31RA, PTGDR2, REG4, ACOT4, ATP13A5, CES1, TACSTD2, OVOL3, ROPN1, NPIPB8, SAMD11, PTH,
TACR2, SBSN, KCNT1, KLRF1, SCPPPQ1, ATOH7, OR2T12, CST1, THTPA, ADAM7, F2RL3, SERINC4, ANGPTL4, MMP12, CDCP2, CGB7, TBXA2R, SERPINC1, ZPLD1, OR10G3, THEM5, CABP5, RORC, ANKRD62, PRF1,
SLFN12L, HGFAC, KIF4B, EPX, TFAP2A, ZNF132, ABCG8, SLC2A5, GPR119, PLA1A, CLCF1, CSF1R, ORM2, MS4A4A, RBBP8NL, SP5, LAMB4, ZAP70, MEPE, CLEC18A, ADH6, TAS2R10, QRFP, LHX5, CACNG3,
MUC7, PLAC8, IP6K3, TMEM52B, WFDC10A, ADGRD1, GALP, HIGD2B, FXYD3, PFKFB1, OR51I2, PAQR6, DKK2, PSEN1, KCTD1, TWNK, SNX3, FNDC3B, C2, CLDN20, ZNF619, ADAP2, CTDNEP1, SCNN1D, SCARF1,
TMEM139, IFI35, C19orf38, F11, ADRA2B, MED1, REX1BD, GLCCI1, BCL7A, CNOT2, RPSA, PITRM1, SRSF4, PPP1R9A, GNG5, KIAA2012, GPX3, DHFR, THAP12, GRIP2, SPC25, HSD17B4, DPP6, DDX11, CFAP36,
TRPC4, DEF8, C5orf63, KIAA0040, C11orf58, CD320, ACAP3, LRRN1, CA11, CFAP251, INSYN2A, MRPL16, PFDN1, ZCCHC2, PLK2, ANKS1B, HMGN1, DESI1, ZNF48, TMEM106A, ZBTB41, TMEM43, MYL6, ABHD12B, NCKAP5L

Decreased expression (112):
TUBA8, H4C11, STEAP3, C11orf42, CSAG3, TRPV3, TRPV2, MCM3, CYP2U1, CIMAP1D, WAS, ST8SIA4, C16orf54, ASCL5, PADI3, CYP3A43, G0S2, PRR22, RNF39, MYL4, TMEM272, EPOP, RSPH4A, TBX10, FRK,
NPIPB9, CARD18, OPRL1, RGL4, PLK5, FOXP2, LOC114841035, LRRIQ3, FAIM2, CITED1, ERVV-2, ELMOD1, FNDC11, LYPD1, DSC3, IPCEF1, DACT1, PPP1R3B, TRIM46, KLC3, MYL5, BTBD17, PCMT1, CTIF, TAF4B,
NUP160, SHARPIN, OSBPL9, IFNAR1, SLC16A12, ACSL6, RFC3, CCNA1, LONRF2, CENPM, SLC23A2, NCBP2, B9D1, NSUN2, PPFIA1, NOX4, LETMD1, AKAP3, TNFRSF19, RAB36, BCL2L10, BPTF, FHL2, FAM217A, SPINK5,
PRSS3, LDOC1, WDR72, ARC, VEGFB, SOCS2, RHOBTB2, DAP, MED10, ZNF439, F2RL1, ADAT1, PSMC5, RASAL2, ZNF324, RELN, RSPH14, CCDC63, GCK, FBXO31, CYP3A5, H3C11, ORC1, PRXL2A, PRDM10,
USE1, LYRM7, ACP1, SUGCT, PDCL3, FRZB, SLC12A5, APOBEC2, MCF2, IGDCC4, SAMD1, MTPAP
